Tropicamide
Homo sapiens, Enrichr library LINCS L1000 Chem Pert Consensus Sigs

Set type: genes differentially expressed after treatment with a drug or compound
Resource: https://maayanlab.cloud/sigcom-lincs/#/Download

Up-regulated or higher (247):
CYCS, MPHOSPH8, FOXG1, CCL2, ATP5PD, CASP2, ZNF185, GINS4, C7, MYH11, PDE4D, TPM2, REEP5, SOD2, TBL1XR1, TESC, AGR2, RRM2, WIF1, HOXA11, SFRP1, NFE2L3, UPK3B, PIK3C2B, PLPP1,
DKK3, PUF60, MRPL58, ELP1, PCNA, MPO, LRRC17, SPARCL1, LAPTM4B, TRH, SOCS1, KCNAB1, TRIM14, IGF1, SLC15A2, DIRAS3, YTHDF1, CHSY1, SELENOP, PLCB1, SMAD6, WT1, DES, MRPL15, FKBP14,
STAR, CHST2, BTK, NFKBIA, DIO2, ECPAS, GPNMB, WDR6, FOXC1, YBX3, C2CD5, CXCL14, RRS1, RPS6KB1, RFC3, VDAC1, GSTO1, NRCAM, SCD5, TMX1, ELAVL1, GBE1, NME4, PDGFD, E2F2,
EGLN3, TMEM47, NMD3, MCM4, MGP, EREG, HOXC6, AEBP1, SPON1, GRHL2, IGFBP5, EPCAM, S100B, CCN3, TM9SF3, CLEC11A, CA12, SLC25A37, SRSF1, TIA1, CCDC86, HEPH, ECI2, MFGE8, NOTCH2,
MAD2L1, ETV4, AKAP12, SAP30, HELLS, TLR4, MATN2, CFH, HOXB7, STUB1, SCRIB, PCLAF, GYPC, CTSH, ESR1, NR3C1, F13A1, HOXA10, SUCLA2, NPAS3, DNAJA3, MRPS33, DAAM2, NTRK2, MYRF,
SLC39A6, NOTCH2NLA, HOPX, GZMA, PLA2G2A, EIF5A, CD38, ARPP19, CADM1, NPAS2, GINS1, ZNF512B, CRYBG1, ERMP1, NOL11, HOXC10, GRAMD2B, GJA1, RGS13, RGS20, CPA3, TFF3, CIDEA, MRPS7, GPM6A,
ZNF430, EIF2D, SLC30A1, MYLK, AKR1C3, ELANE, CCNB1, ATP2B4, MRTFB, TSPYL5, MCCC2, RPS6KA5, HTR2B, ZNF589, SFRP4, TBX3, TYMS, EXOC7, LAMP5, NR2F2, NUP85, COL4A5, CDK6, ALDH1A1, MEIS2,
PURA, PCP4, SERINC5, AK4, HOXB6, GPX2, SORL1, CP, CD44, IGF2BP3, JAG1, ZNF516, CYC1, ABCA1, MRTO4, DMD, GDE1, CST3, PRKAR2B, RNASET2, ZNF652, NEDD9, CFD, WFDC1, ENC1,
ID4, NOTCH3, IKBKE, NCAPG2, CFI, VSIG4, CPM, KANK1, MSMB, CCNA2, POLG2, TENT5C, SPRY2, TMEM164, ADAM28, NTS, LMO3, MKI67, BCL11A, COLEC11, IGFBP2, C3AR1, TNS3, DMXL2, PRPF4,
NPIPB3, NPDC1, SLC2A5, DAPK1, USP7, RHOH, TLE4, ACTG2, SORD, PLN, ERAP2, DYNC1H1, CCL8, PLAT, EPPK1, DHDDS, EXOSC4, DLD, ADAM9, MECOM, NRN1, PLA2G2D

Down-regulated or lower (241):
ABCC6, ABHD6, ACAT1, ACOT9, ADGRG6, ADO, AK1, ALDH2, AMACR, AMOTL2, ANPEP, ANXA1, AQP3, ARG2, ARHGAP44, ASS1, ATF3, ATP6V1D, AZGP1, BAD, BBOF1, BBOX1, BBX, BEX4, BMP2,
BRD4, C5AR1, CAVIN3, CCDC68, CCNE1, CD1C, CDA, CDC14B, CDC25B, CDCP1, CDKN1B, CEACAM6, CEBPG, CEMIP, CEP70, CES1, CHFR, CHGB, CHST15, CKAP4, CKB, CLGN, CLTB, CNPY3, COTL1,
COX6B1, CPE, CRELD2, CRISP3, CRY1, CSRP2, CSTF2T, CTSZ, CX3CR1, CYP1B1, CYP27A1, CYP4B1, DALRD3, DCX, DDIT3, DDX3Y, DEFB1, DHRS9, DIPK1A, DKK1, DPYSL2, DUSP5, ECHDC3, FAIM, FGFR4,
FGG, FGR, FKBP11, FLG, FLRT3, FOLR1, FSD1, FST, FXR1, G0S2, GATA3, GATA6, GNAS, GNE, GNG11, GOLM1, GOT1, GREM1, GUK1, HERPUD1, HLA-C, HLA-DQA1, HLA-F, HMGCS1, HMOX1,
HNRNPA1, HPN, HSPA6, HSPBAP1, HTATIP2, HTRA1, IFI27, IFIT1, IFIT5, IFITM2, IFITM3, IGFBP1, IGFBP6, IL1RN, INHBA, INSM1, JMJD1C, JMJD6, KCNK12, KCNS3, KCTD12, KDM5A, KLF10, KLF11, KLF2,
KLHL24, KRT14, KRT6A, LAGE3, LAMP3, LIMCH1, LRRC15, LRRFIP1, LTF, LYZ, MAL, MAN2A1, MAP4K4, MFAP5, MICAL1, MLF1, MMP3, MOSPD1, MSMO1, MX1, MYCL, NDFIP1, NKX2-2, NMU, NR4A1,
NR4A2, OAT, OXA1L, PABPC3, PAK2, PCSK6, PDZK1IP1, PEG10, PENK, PER3, PGAM1, PHYH, PIP, PITX1, PLAAT1, PLBD1, PLLP, PLPPR1, POLR2I, PPP1R15A, PROM1, PRUNE2, PSMD2, PVALB, PXDN,
R3HDM4, RABAC1, RBP4, REEP1, RGCC, RNF187, RTN4, RYBP, S100A12, S100A14, S100A7, S100A8, S100A9, SCGB1A1, SCGB1D2, SCGB2A1, SCGB2A2, SDCBP, SERPINB2, SERPINE2, SERPINF1, SERPINI1, SERTAD2, SFTPB, SGPP1,
SH3BGRL3, SH3BP4, SIK1, SIX2, SLC1A1, SLC2A3, SLC34A2, SLC38A1, SOWAHC, SOX11, SPAG6, SRD5A1, STC2, STK39, STS, STXBP2, SUPV3L1, TAF10, TBC1D31, TBCB, TES, TFPI2, TIMP3, TMEM45A, TMSB15A,
TPPP3, TRIB3, TUBB2B, UBXN1, VPS28, VRK3, WDR45, WDTC1, WWC3, YPEL5, ZFP36L1, ZNF329, ZNF395, ZNF423, ZNF586, ZSCAN18
